# Lomustine-4.2 mg/kg in Corn Oil-Rat-Bone marrow-3d

Organism: Rattus norvegicus
Source: Enrichr library DrugMatrix
Set type: genes differentially expressed in rat or human cells and tissues after a compound
Resource: https://ntp.niehs.nih.gov/drugmatrix/

Up-regulated or higher (318):
Atp5mf, Per1, Mag, Polr2i, Psmb2, S100a9, Rraga, Hmox1, Pip5k1c, Ptpn18, Kmt2b, Gpx3, Cyp1a1, Gstp1, Anxa1, Isca1, Cd74, Pklr, Ccng1, Cdc42ep3, Psmb9, C1qb, Map3k12, Dennd5a, Dars1,
Rpl32, Itgb2, Zc3h7a, Atp5po, Pck2, Urah, Dut, Rps17, Sqor, Pkd2, Tmbim6, Ddx27, Acta2, Dusp2, Laptm5, Mov10, Apoa1, Psmc1, Rnf130, Cnn2, Dkc1, Lamtor1, Nap1l4, Dazap1, Lamtor4,
Mtch2, Idh3g, Slc7a9, Sod1, Rai14, Coxfa4l3, Nap1l1, Atg101, Psmd13, Pilrb2l2, Arpc1a, Ccr5, Slc7a7, Ceacam1, Ankrd13a, Fam117a, Npc2, Rhog, Fuca1, Rpl35a, Sap18, Dnajc9, Pabir1, Creg1, Rps11,
Ctla2a, Rpl13a, Nudc, Thpol1, Ifrd2, Uqcrc2, Papss1, Hmgn1, Rps8, Psma6, Tmem86a, Rnaset2, Ppp1ca, Tacc3, Luc7l2, Emc6, RT1-Da, Tmem222, Bcl7c, Lrg1, Mcpt1, Mgat3, Ywhag, Btf3, Gabarap,
Stat3, Atp5f1c, Lcn2, Slc14a1, Ybx3, Mki67, Slpi, Dnajc8, Lamp2, Pcyt1a, Eef1b2, Degs1, Pcna, Fech, Tnf, Fermt3, Abcb10, Tgfbr1, Alad, Eif3h, Lamtor2, Bach1, Limd2, Srrm1, Cfap20,
C3, Ik, Mpp1, Anapc11, Cotl1, H2az2, Rps5, Ca2, Sdf4, Ssna1, Lgals1, Tmcc2, Gata1, Flna, Ikzf5, Bag6, Coro1b, Srsf11, Rnf187, Rps7-ps20, S100b, Pglyrp1, Rnf10, Rps20, Naxe,
Cdkn3, Canx, Gpcpd1, Hopx, Cxcl12, Psma1, Mxd3, St3gal5, Tpt1, Ciao2a, Tnfsf12, Acsl4, Eef1g, Brd2, Farsb, Csgalnact2, Tpm4, Fam111a, Wdr1, Emc3, Vim, Tspan8, Rgr, Ccl6, Ctss,
Prpf39, Fam89b, Snw1, Psme4, Morc3, Plbd1, Net1, Arpc1b, Dnase1l3, Dhrs1, Tpsb2, Pip4k2a, Mdc1, Pacsin2, Asic3, Ethe1, Tap1, Lgals3, Capg, Pitpnm1, Cdr2, Daam1, Capn15, Ewsr1, Cyb5a,
RT1-DMa, Tollip, Sert1, Son, Septin9, Psmd6, Nsa2, Oas1k, Nme1, Stmp1, Mrps35, Tsc22d1, Cma1, Cstb, Galnt2, Hbs1l, Zfp469, Prkag1, Ndufb8, Chst12, Bnip3l, Orm1, Manf, Hacd2, Pycard,
Rpl29, Hemgn, Ggh, Eif4e2, Aif1, Fbxo9, Rpl12, Fkbp5, Rps10, Slc40a1, Uqcrh, Acyp1, RT1-DMb, Isca2, Etfb, P2rx2, Tns1, Gapvd1, Klhl42, Hspa5, Cd47, Prdx2, Amfr, Rps3a, Lgals3bp,
Inpp5f, Cd36, Prr13, Mybl2, Mob2, Lsm5, Rpl6, Map2k5, Selenop, C1qa, Hmbs, Chst10, Smad5, Adora1, Popdc2, Ssb, Alox5ap, Ndufs7, Ube2f, Fgl2, Lpcat1, Rbm3, Cndp1, Gadd45a, Itm2c,
Gypc, Pts, Psmb4, Rpl39, Lage3, Adra1b, Pcmtd2, Ccni, Ypel4, Hnrnpf, Kcnn4, Ppm1a, Nop10, Nedd4, Atp2b1, Fth1, Atp5f1a, Ndufb7, Cox7a2l, Ptpa, Emb, Slc25a21, Usp7, Prdx1, Ran,
Fzd5, Gch1, LOC120101643, Ptgds, Nudt4, Gss, Wdr45, LOC498277, Lyz2, Ybx1, Khk, LOC100912041, Trappc1, Fbl, Irf9, Gda, Vcam1, LOC120102456

Down-regulated or lower (282):
Abhd8, Abi1, Abtb1, Acp5, Actl6a, Adora3, Adprs, Ahcy, Akt1, Alas2, Alox15, Ankrd10, Ankrd13c, Anp32e, Ap1s2, Ap2m1, Arap1, Arhgap45, Arhgdib, Arhgef18, Arl5c, Arl6ip5, Atosb, Atp13a1, Atp5mc2,
Atp5mc3, B3GNT1, Babam2, Banf1, Baz1a, Bcar3, Blk, Bloc1s2, Brox, Bst1, Btg2, Bzw2, C17h6orf62-ps1, Calm2, Cd37, Cdip1, Cdipt, Cdkn2c, Cdv3l1, Cept1, Cfl1, Cggbp1, Chd3, Ckap5, Clk4,
Cnot10, Cnp, Cog2, Col1a1, Copa, Copb2, Cops4, Cox14, Cox5a, Ctbp1, Cxxc5, Dalrd3, Ddx50, Ddx54, Ddx6, Dennd4b, Dnmt1, Dnpep, Dpp4, Dusp7, Dynll1, Ebf1, Eif2s1, Eif5, Emc10,
Etnk1, Fbxo11, Fbxw5, Fcmr, Fcna, Fcnb, Fem1b, Fgf9, Fhl1, Fmnl3, Furin, Gars1, Ghdc, Glcci1, Glod5, Gmfg, Gripap1, Grk2, H2ax, Haus4, Hck, Hip1r, Hmgb2, Hmgn3, Hnrnpa1,
Hnrnpk, Hnrnpm, Hp, Hrg, Hspa8, Hspe1, Ifit1, Igfbp5, Il2rg, Incenp, Inhbe, Ints14, Ip6k1, Itpa, Jchain, Kcna2, Pnp, Kmt5a, Lcp1, Ldha, Ldhal1, Lig4, Lmo4, LOC366772, Lsm14a,
Lyar, Macroh2a1, Map4k3, Marcks, Med25, Mgat1, Mgst1, Micos10, Mmp2, Mmp9, Mrfap1, Mrpl28, Mrps23, Mrps33, Mrps5, Msl1, Msl2, Msrb1, Mthfd2, Mvd, Myh9, Myo9b, Nedd8, Cbfb, Nid2,
Nlgn2, Nnt, Nxt1, Ola1, Ostf1, Pan3, Pcbp1, Pecr, Pgap6, Pgk1, Phb2, Pik3cd, Pitpnb, Pkib, Plac8, Pld2, Polr1h, Polr2g, Ppp1cb, Ppp1r18, Prelid1, Prg2, Prkd2, Prph, Prps1,
Prr14, Psmb3, Psmb7, Ptp4a3, Ptpn6, Rack1, Rb1, Rbbp7, Rbm10, Rbm39, Rbm8a, Rere, RGD1561181, Rgs2, Rnasel, Rnpep, Rnps1, Rpl10, Rpl23, Rps15, Rps6, Rrp7a, S100a4, Scn4a, Sdcbp,
Sdf2l1, Selenof, Selenow, Serbp1, Serf2, Serp1, Sf3a1, Sf3b2, Sf3b3, Sfpq, Sh3bgrl3, Shmt2, Sirt7, Sit1, Skap2, Slc38a2, Smco4, Smim14, Smox, Snrpel1, Snx3, Sparc, Spcs3, Sptbn1, Srsf5,
Stag1, Stap1, Stat2, Stip1, Stk10, Stk38, Stmn1, Stradb, Strn4, Stt3b, Swi5, Syvn1, Tagln2, Tardbp, Tbce, Tcp1, Tfam, Tfrc, Timm13, Tk1, Tln1, Tmed9, Tmem14c, Tmem223, Tmem263,
Tmem50a, Tmpo, Top1, Tprg1l, Traf3ip3, Trappc13, Trim5, Tspan3, Tuba1b, Tubb4b, Tubb5, Txn1, Txnip, Tyrobp, Uba2, Ube2b, Ube2j2, Uhrf2, Urod, Use1, Uso1, Vdac3, Vps51, Wipf1, Xpo7,
Ypel3, Yrdc, Ywhah, Zfand6, Zfhx4, Zfp260, Zfp36l1
